Set: CPC006 SW620 6H-le 135-20.0
Species: Homo sapiens
Database: Enrichr library LINCS L1000 Chem Pert
Set type: genes differentially expressed after treatment with a drug or compound
Resource: https://clue.io/

Up-regulated or higher (122):
- HLTF (helicase like transcription factor)
- SMC1A (structural maintenance of chromosomes 1A)
- FGA (fibrinogen alpha chain)
- NALF1 (NALCN channel auxiliary factor 1)
- CD8B (CD8 subunit beta)
- ATP11A (ATPase phospholipid transporting 11A)
- HES1 (hes family bHLH transcription factor 1)
- GTSE1 (G2 and S-phase expressed 1)
- CCR9 (C-C motif chemokine receptor 9)
- NPHP4 (nephrocystin 4)
- URI1 (URI1 prefoldin like chaperone)
- ACTG1 (actin gamma 1)
- LDB1 (LIM domain binding 1)
- TCF12 (transcription factor 12)
- CACNG5 (calcium voltage-gated channel auxiliary subunit gamma 5)
- DBH (dopamine beta-hydroxylase)
- PTK2B (protein tyrosine kinase 2 beta)
- DNAI2 (dynein axonemal intermediate chain 2)
- CYLD (CYLD lysine 63 deubiquitinase)
- C1QA (complement C1q A chain)
- AKAP13 (A-kinase anchoring protein 13)
- CASQ1 (calsequestrin 1)
- H2BC8 (H2B clustered histone 8)
- MYO10 (myosin X)
- HEBP1 (heme binding protein 1)
- C11orf71 (chromosome 11 open reading frame 71)
- GP2 (glycoprotein 2)
- CA14 (carbonic anhydrase 14)
- DUSP5 (dual specificity phosphatase 5)
- TCERG1 (transcription elongation regulator 1)
- COPZ2 (coat protein complex I subunit zeta 2)
- CAPN10 (calpain 10)
- CTNNAL1 (catenin alpha like 1)
- ATAD2 (ATPase family AAA domain containing 2)
- ADH5 (alcohol dehydrogenase 5 (class III), chi polypeptide)
- ADRA2A (adrenoceptor alpha 2A)
- TFPI (tissue factor pathway inhibitor)
- ACSBG2 (acyl-CoA synthetase bubblegum family member 2)
- C1QB (complement C1q B chain)
- DNASE1L1 (deoxyribonuclease 1 like 1)
- CREB3L1 (cAMP responsive element binding protein 3 like 1)
- JPT2 (Jupiter microtubule associated homolog 2)
- ARID1A (AT-rich interaction domain 1A)
- CHD8 (chromodomain helicase DNA binding protein 8)
- DKK3 (dickkopf Wnt signaling pathway inhibitor 3)
- FGF5 (fibroblast growth factor 5)
- B9D2 (B9 domain containing 2)
- PKP3 (plakophilin 3)
- HNRNPA3 (heterogeneous nuclear ribonucleoprotein A3)
- DIRAS3 (DIRAS family GTPase 3)
- AASS (aminoadipate-semialdehyde synthase)
- GABRB3 (gamma-aminobutyric acid type A receptor subunit beta3)
- ARPC2 (actin related protein 2/3 complex subunit 2)
- FAM149B1 (family with sequence similarity 149 member B1)
- CEP76 (centrosomal protein 76)
- SPEN (spen family transcriptional repressor)
- GAR1 (GAR1 ribonucleoprotein)
- ATP5PD (ATP synthase peripheral stalk subunit d)
- UBQLN2 (ubiquilin 2)
- POP4 (POP4 ribonuclease P/MRP subunit)
- HEMK1 (HemK methyltransferase 1, mitochondrial release factors N(5)-glutamine)
- UTP14A (UTP14A small subunit processome component)
- IVNS1ABP (influenza virus NS1A binding protein)
- ATG9A (autophagy related 9A)
- KBTBD2 (kelch repeat and BTB domain containing 2)
- CRIM1 (cysteine rich transmembrane BMP regulator 1)
- KCNK5 (potassium two pore domain channel subfamily K member 5)
- CCL25 (C-C motif chemokine ligand 25)
- ARHGEF3 (Rho guanine nucleotide exchange factor 3)
- LAP3 (leucine aminopeptidase 3)
- CEP72 (centrosomal protein 72)
- UBE2C (ubiquitin conjugating enzyme E2 C)
- DDX31 (DEAD-box helicase 31)
- FBXO9 (F-box protein 9)
- NUP214 (nucleoporin 214)
- SLC27A3 (solute carrier family 27 member 3)
- BHLHE40 (basic helix-loop-helix family member e40)
- AGK (acylglycerol kinase)
- SH3BP5 (SH3 domain binding protein 5)
- ASMT (acetylserotonin O-methyltransferase)
- HOMER2 (homer scaffold protein 2)
- BCLAF1 (BCL2 associated transcription factor 1)
- SORBS3 (sorbin and SH3 domain containing 3)
- ATP2C1 (ATPase secretory pathway Ca2+ transporting 1)
- ATP2B1 (ATPase plasma membrane Ca2+ transporting 1)
- AQP1 (aquaporin 1 (Colton blood group))
- MNAT1 (MNAT1 component of CDK activating kinase)
- ASAP2 (ArfGAP with SH3 domain, ankyrin repeat and PH domain 2)
- EZH2 (enhancer of zeste 2 polycomb repressive complex 2 subunit)
- CCHCR1 (coiled-coil alpha-helical rod protein 1)
- ARHGEF17 (Rho guanine nucleotide exchange factor 17)
- MAIP1 (matrix AAA peptidase interacting protein 1)
- AP1M2 (adaptor related protein complex 1 subunit mu 2)
- AP2S1 (adaptor related protein complex 2 subunit sigma 1)
- EPOR (erythropoietin receptor)
- CDC40 (cell division cycle 40)
- ASPN (asporin)
- ANKRA2 (ankyrin repeat family A member 2)
- FBXL12 (F-box and leucine rich repeat protein 12)
- BAHCC1 (BAH domain and coiled-coil containing 1)
- ASRGL1 (asparaginase and isoaspartyl peptidase 1)
- EI24 (EI24 autophagy associated transmembrane protein)
- GYS1 (glycogen synthase 1)
- ICOS (inducible T cell costimulator)
- CEBPD (CCAAT enhancer binding protein delta)
- PPFIBP2 (PPFIB scaffold protein 2)
- DCAF10 (DDB1 and CUL4 associated factor 10)
- HLF (HLF transcription factor, PAR bZIP family member)
- DNAJB4 (DnaJ heat shock protein family (Hsp40) member B4)
- DPYSL3 (dihydropyrimidinase like 3)
- GPR22 (G protein-coupled receptor 22)
- GNA11 (G protein subunit alpha 11)
- CACNG4 (calcium voltage-gated channel auxiliary subunit gamma 4)
- IL22RA1 (interleukin 22 receptor subunit alpha 1)
- ASIC2 (acid sensing ion channel subunit 2)
- HSD17B11 (hydroxysteroid 17-beta dehydrogenase 11)
- MAP2K3 (mitogen-activated protein kinase kinase 3)
- PCDH7 (protocadherin 7)
- CELF3 (CUGBP Elav-like family member 3)
- SLC19A4P (solute carrier family 19 member 4, pseudogene)
- CARMIL1 (capping protein regulator and myosin 1 linker 1)
- TRIO (trio Rho guanine nucleotide exchange factor)

Down-regulated or lower (56):
- ADCK2 (aarF domain containing kinase 2)
- AGGF1 (angiogenic factor with G-patch and FHA domains 1)
- AGK (acylglycerol kinase)
- ALOX5 (arachidonate 5-lipoxygenase)
- AMZ2 (archaelysin family metallopeptidase 2)
- ANK2 (ankyrin 2)
- AOAH (acyloxyacyl hydrolase)
- ATP5MJ (ATP synthase membrane subunit j)
- BAD (BCL2 associated agonist of cell death)
- CAPRIN1 (cell cycle associated protein 1)
- CASP3 (caspase 3)
- CASP7 (caspase 7)
- CD40 (CD40 molecule)
- CEND1 (cell cycle exit and neuronal differentiation 1)
- CENPA (centromere protein A)
- CENPC (centromere protein C)
- CES3 (carboxylesterase 3)
- CHRNA6 (cholinergic receptor nicotinic alpha 6 subunit)
- CHST3 (carbohydrate sulfotransferase 3)
- CIAPIN1 (cytokine induced apoptosis inhibitor 1)
- COPB2 (coat protein complex I subunit beta 2)
- CYP1A1 (cytochrome P450 family 1 subfamily A member 1)
- DAXX (death domain associated protein)
- EGFR (epidermal growth factor receptor)
- EID1 (EP300 interacting inhibitor of differentiation 1)
- EML3 (EMAP like 3)
- FEV (FEV transcription factor, ETS family member)
- FKBP4 (FKBP prolyl isomerase 4)
- FN3K (fructosamine 3 kinase)
- GATA3 (GATA binding protein 3)
- GFPT1 (glutamine--fructose-6-phosphate transaminase 1)
- GP2 (glycoprotein 2)
- GPAA1 (glycosylphosphatidylinositol anchor attachment 1)
- GPNMB (glycoprotein nmb)
- GUCY1A2 (guanylate cyclase 1 soluble subunit alpha 2)
- HSPH1 (heat shock protein family H (Hsp110) member 1)
- IFT81 (intraflagellar transport 81)
- IGHM (immunoglobulin heavy constant mu)
- IL16 (interleukin 16)
- ITPK1 (inositol-tetrakisphosphate 1-kinase)
- MAPK13 (mitogen-activated protein kinase 13)
- MCOLN1 (mucolipin TRP cation channel 1)
- MELK (maternal embryonic leucine zipper kinase)
- MYL9 (myosin light chain 9)
- NOSIP (nitric oxide synthase interacting protein)
- NR3C1 (nuclear receptor subfamily 3 group C member 1)
- NR3C2 (nuclear receptor subfamily 3 group C member 2)
- NTRK2 (neurotrophic receptor tyrosine kinase 2)
- OXCT1 (3-oxoacid CoA-transferase 1)
- PRKACA (protein kinase cAMP-activated catalytic subunit alpha)
- PSME2 (proteasome activator subunit 2)
- SGF29 (SAGA complex associated factor 29)
- STAT5B (signal transducer and activator of transcription 5B)
- TEAD3 (TEA domain transcription factor 3)
- TIMM17B (translocase of inner mitochondrial membrane 17B)
- ZNF586 (zinc finger protein 586)
